CPC010 HCC515 6H-BRD-A18411371-10.0
Homo sapiens, Enrichr library LINCS L1000 Chem Pert

Set type: genes differentially expressed after treatment with a drug or compound
Resource: https://clue.io/

Up-regulated or higher (94):
- AASS (aminoadipate-semialdehyde synthase)
- ABCC4 (ATP binding cassette subfamily C member 4 (PEL blood group))
- ABCC6 (ATP binding cassette subfamily C member 6)
- AK2 (adenylate kinase 2)
- AMT (aminomethyltransferase)
- AMZ2 (archaelysin family metallopeptidase 2)
- ANXA2P1 (annexin A2 pseudogene 1)
- ANXA2P2 (annexin A2 pseudogene 2)
- ARHGEF3 (Rho guanine nucleotide exchange factor 3)
- ARL6IP1 (ARL6 interacting reticulophagy regulator 1)
- BSPRY (B-box and SPRY domain containing)
- C5 (complement C5)
- CALM3 (calmodulin 3)
- CCDC25 (coiled-coil domain containing 25)
- CCL25 (C-C motif chemokine ligand 25)
- CD4 (CD4 molecule)
- CD44 (CD44 molecule (IN blood group))
- CDK10 (cyclin dependent kinase 10)
- CENPC (centromere protein C)
- CEP104 (centrosomal protein 104)
- CEP57 (centrosomal protein 57)
- CEP76 (centrosomal protein 76)
- CLIP1 (CAP-Gly domain containing linker protein 1)
- COPZ2 (coat protein complex I subunit zeta 2)
- CPD (carboxypeptidase D)
- CYLD (CYLD lysine 63 deubiquitinase)
- DGCR11 (DiGeorge syndrome critical region gene 11)
- DICER1 (dicer 1, ribonuclease III)
- DTL (denticleless E3 ubiquitin protein ligase adapter)
- DTNA (dystrobrevin alpha)
- DUSP5 (dual specificity phosphatase 5)
- DVL1 (dishevelled segment polarity protein 1)
- ECEL1 (endothelin converting enzyme like 1)
- EDA (ectodysplasin A)
- EML3 (EMAP like 3)
- EPM2A (EPM2A glucan phosphatase, laforin)
- EPS8L2 (EPS8 signaling adaptor L2)
- ERLIN1 (ER lipid raft associated 1)
- ESR1 (estrogen receptor 1)
- FBXL12 (F-box and leucine rich repeat protein 12)
- FCER1G (Fc epsilon receptor Ig)
- FKBP1A (FKBP prolyl isomerase 1A)
- FOXC2 (forkhead box C2)
- GABBR2 (gamma-aminobutyric acid type B receptor subunit 2)
- GLP2R (glucagon like peptide 2 receptor)
- GUCY1B1 (guanylate cyclase 1 soluble subunit beta 1)
- GUCY1B2 (guanylate cyclase 1 soluble subunit beta 2 (pseudogene))
- HAVCR1 (hepatitis A virus cellular receptor 1)
- HEMK1 (HemK methyltransferase 1, mitochondrial release factors N(5)-glutamine)
- HIGD1B (HIG1 hypoxia inducible domain family member 1B)
- HIGD2A (HIG1 hypoxia inducible domain family member 2A)
- HMBS (hydroxymethylbilane synthase)
- HNF4G (hepatocyte nuclear factor 4 gamma)
- HOMER2 (homer scaffold protein 2)
- HSP90B1 (heat shock protein 90 beta family member 1)
- HSPH1 (heat shock protein family H (Hsp110) member 1)
- HUS1 (HUS1 checkpoint clamp component)
- IGHM (immunoglobulin heavy constant mu)
- INF2 (inverted formin 2)
- ING1 (inhibitor of growth family member 1)
- JPT2 (Jupiter microtubule associated homolog 2)
- KCNJ12 (potassium inwardly rectifying channel subfamily J member 12)
- KERA (keratocan)
- KLHL21 (kelch like family member 21)
- LAP3 (leucine aminopeptidase 3)
- LMO4 (LIM domain only 4)
- MAP2K2 (mitogen-activated protein kinase kinase 2)
- MEIS3P1 (Meis homeobox 3 pseudogene 1)
- MPIG6B (megakaryocyte and platelet inhibitory receptor G6b)
- MT1G (metallothionein 1G)
- MTMR7 (myotubularin related protein 7)
- NBR1 (NBR1 autophagy cargo receptor)
- NCR3 (natural cytotoxicity triggering receptor 3)
- NR0B1 (nuclear receptor subfamily 0 group B member 1)
- NR0B2 (nuclear receptor subfamily 0 group B member 2)
- NREP (neuronal regeneration related protein)
- PAX4 (paired box 4)
- PHGDH (phosphoglycerate dehydrogenase)
- PLCE1 (phospholipase C epsilon 1)
- PTK2B (protein tyrosine kinase 2 beta)
- REG1CP (regenerating family member 1 gamma, pseudogene)
- SUB1 (SUB1 regulator of transcription)
- TADA3 (transcriptional adaptor 3)
- TBC1D1 (TBC1 domain family member 1)
- TLCD3A (TLC domain containing 3A)
- TLR5 (toll like receptor 5)
- TMEM258 (transmembrane protein 258)
- TRIM13 (tripartite motif containing 13)
- TRPM3 (transient receptor potential cation channel subfamily M member 3)
- UBE3B (ubiquitin protein ligase E3B)
- UTP14A (UTP14A small subunit processome component)
- VWA7 (von Willebrand factor A domain containing 7)
- WFDC8 (WAP four-disulfide core domain 8)
- ZNF586 (zinc finger protein 586)

Down-regulated or lower (59):
- ABCC6 (ATP binding cassette subfamily C member 6)
- AURKA (aurora kinase A)
- BCL7A (BAF chromatin remodeling complex subunit BCL7A)
- HBB (hemoglobin subunit beta)
- FDFT1 (farnesyl-diphosphate farnesyltransferase 1)
- COX7B (cytochrome c oxidase subunit 7B)
- DUSP1 (dual specificity phosphatase 1)
- XBP1 (X-box binding protein 1)
- COL18A1 (collagen type XVIII alpha 1 chain)
- GABRA4 (gamma-aminobutyric acid type A receptor subunit alpha4)
- CALU (calumenin)
- ADAMTS7 (ADAM metallopeptidase with thrombospondin type 1 motif 7)
- GRID2 (glutamate ionotropic receptor delta type subunit 2)
- BNIP3L (BCL2 interacting protein 3 like)
- MTERF3 (mitochondrial transcription termination factor 3)
- FAM162A (family with sequence similarity 162 member A)
- GAD2 (glutamate decarboxylase 2)
- RADX (RPA1 related single stranded DNA binding protein, X-linked)
- EHMT1 (euchromatic histone lysine methyltransferase 1)
- ALDH7A1 (aldehyde dehydrogenase 7 family member A1)
- COX7A2 (cytochrome c oxidase subunit 7A2)
- FH (fumarate hydratase)
- HDAC6 (histone deacetylase 6)
- SMNDC1 (survival motor neuron domain containing 1)
- IPO13 (importin 13)
- EIF5A (eukaryotic translation initiation factor 5A)
- CPNE6 (copine 6)
- CNOT4 (CCR4-NOT transcription complex subunit 4)
- ARID5B (AT-rich interaction domain 5B)
- REX1BD (required for excision 1-B domain containing)
- EGFR (epidermal growth factor receptor)
- ARHGAP33 (Rho GTPase activating protein 33)
- RAB31 (RAB31, member RAS oncogene family)
- CCDC33 (coiled-coil domain containing 33)
- HROB (homologous recombination factor with OB-fold)
- ADCY2 (adenylate cyclase 2)
- STAT5B (signal transducer and activator of transcription 5B)
- CDC42BPA (CDC42 binding protein kinase alpha)
- PIN1 (peptidylprolyl cis/trans isomerase, NIMA-interacting 1)
- PCM1 (pericentriolar material 1)
- DEPDC5 (DEP domain containing 5, GATOR1 subcomplex subunit)
- ARHGAP35 (Rho GTPase activating protein 35)
- NABP2 (nucleic acid binding protein 2)
- ASMT (acetylserotonin O-methyltransferase)
- AK2 (adenylate kinase 2)
- BAD (BCL2 associated agonist of cell death)
- CLN3 (CLN3 lysosomal/endosomal transmembrane protein, battenin)
- CACNB1 (calcium voltage-gated channel auxiliary subunit beta 1)
- CDH2 (cadherin 2)
- CLINT1 (clathrin interactor 1)
- RAD9A (RAD9 checkpoint clamp component A)
- PIK3R4 (phosphoinositide-3-kinase regulatory subunit 4)
- HTR3A (5-hydroxytryptamine receptor 3A)
- APOA1 (apolipoprotein A1)
- FAM13A (family with sequence similarity 13 member A)
- CENPS (centromere protein S)
- CA4 (carbonic anhydrase 4)
- RASA1 (RAS p21 protein activator 1)
- FLOT1 (flotillin 1)
